Organism: Homo sapiens
Source: Harmonizome dataset Tahoe Therapeutics Tahoe 100M Perturbation Atlas
Set type: drug perturbation
Association: gene-drug perturbation associations by differential expression of gene following drug perturbation
Measurement: gene expression by RNA-seq

Increased expression (100):
HSP90B1, ARRDC3, FAM13A, RPL3, EEF2, TSC22D2, RPL4, VEGFA, PLEC, HSPA8, HSP90AB1, SLC2A3, PPP1R15A, HNRNPH1, HNRNPDL, MYH9, EEF1A1, IGFBP3, TPM3, SLC2A1, MKRN1, KDM5B, TNFRSF10D, PLOD2, CD109,
DDIT4, HMGB3, BHLHE40, TFRC, RPS2, BCL6, HYOU1, CCNL1, DYRK1A, EIF3A, AHDC1, LIMCH1, UBAP2L, SRP54, JMY, TUFT1, CASC3, SUPT5H, PGM3, EIF4H, RPS12, ATF3, RNF145, CLDND1, DHFR,
MBNL2, RPS7, FLNC, LAPTM4A, NFE2L1, RPRD2, EIF4B, RACK1, CENPC, CTBP2, NUP153, FOS, NUMA1, PJA2, SLC3A2, SARNP, MSI2, SDHA, TC2N, POLR2A, SEC23A, EIF4G1, CCNY, SOD2, RPS15A,
PELI1, G3BP2, KDM6A, SDE2, YBX1, ACVR1, VSIG2, HELZ, CNOT6L, FXR1, SREK1, FBXO42, MAFK, WEE1, MYLIP, ARCN1, MLEC, TARS1, PIK3C2A, SUPT6H, RYK, SCNN1A, ELOVL5, BAG6, SBNO1

Decreased expression (100):
- GAPDH (glyceraldehyde-3-phosphate dehydrogenase)
- ITGA2 (integrin subunit alpha 2)
- TMSB10 (thymosin beta 10)
- ACTG1 (actin gamma 1)
- S100A6 (S100 calcium binding protein A6)
- UBC (ubiquitin C)
- ASPH (aspartate beta-hydroxylase)
- TPT1 (tumor protein, translationally-controlled 1)
- PTMA (prothymosin alpha)
- KRT7 (keratin 7)
- FTL (ferritin light chain)
- LAMB3 (laminin subunit beta 3)
- S100A10 (S100 calcium binding protein A10)
- TM4SF1 (transmembrane 4 L six family member 1)
- IFI27 (interferon alpha inducible protein 27)
- ENO1 (enolase 1)
- RPL35A (ribosomal protein L35a)
- POTEF (POTE ankyrin domain family member F)
- RPL34 (ribosomal protein L34)
- DCBLD2 (discoidin, CUB and LCCL domain containing 2)
- CCND1 (cyclin D1)
- HSP90AA1 (heat shock protein 90 alpha family class A member 1)
- PARP14 (poly(ADP-ribose) polymerase family member 14)
- ZFP36L1 (ZFP36 like 1 zinc finger CCCH-type)
- HMGA1 (high mobility group AT-hook 1)
- MDK (midkine)
- FBXO32 (F-box protein 32)
- RPS23 (ribosomal protein S23)
- CSTB (cystatin B)
- TMSB4X (thymosin beta 4 X-linked)
- ALCAM (activated leukocyte cell adhesion molecule)
- IFI6 (interferon alpha inducible protein 6)
- LPP (LIM domain containing preferred translocation partner in lipoma)
- RPLP2 (ribosomal protein lateral stalk subunit P2)
- LAMC2 (laminin subunit gamma 2)
- RAB11FIP1 (RAB11 family interacting protein 1)
- LY6E (lymphocyte antigen 6 family member E)
- CD2AP (CD2 associated protein)
- MT2A (metallothionein 2A)
- DSG2 (desmoglein 2)
- ERBIN (erbb2 interacting protein)
- NUCKS1 (nuclear casein kinase and cyclin dependent kinase substrate 1)
- RPS24 (ribosomal protein S24)
- RPLP1 (ribosomal protein lateral stalk subunit P1)
- YWHAZ (tyrosine 3-monooxygenase/tryptophan 5-monooxygenase activation protein zeta)
- ANXA2 (annexin A2)
- EIF1 (eukaryotic translation initiation factor 1)
- KRT8 (keratin 8)
- S100A9 (S100 calcium binding protein A9)
- CALM2 (calmodulin 2)
- RPL8 (ribosomal protein L8)
- HLA-B (major histocompatibility complex, class I, B)
- RPS21 (ribosomal protein S21)
- LDHA (lactate dehydrogenase A)
- SDC4 (syndecan 4)
- EXT1 (exostosin glycosyltransferase 1)
- RPS13 (ribosomal protein S13)
- IFI16 (interferon gamma inducible protein 16)
- AKAP13 (A-kinase anchoring protein 13)
- RPS8 (ribosomal protein S8)
- AHNAK (AHNAK nucleoprotein)
- VIM (vimentin)
- RPS27A (ribosomal protein S27a)
- ARHGAP5 (Rho GTPase activating protein 5)
- ZBTB20 (zinc finger and BTB domain containing 20)
- RPS25 (ribosomal protein S25)
- RPL19 (ribosomal protein L19)
- RICTOR (RPTOR independent companion of MTOR complex 2)
- MYO6 (myosin VI)
- MAP1B (microtubule associated protein 1B)
- PABPC1 (poly(A) binding protein cytoplasmic 1)
- RPL15 (ribosomal protein L15)
- CAPN2 (calpain 2)
- KRT18 (keratin 18)
- NPEPPS (aminopeptidase puromycin sensitive)
- RPL32 (ribosomal protein L32)
- IFITM1 (interferon induced transmembrane protein 1)
- NAV2 (neuron navigator 2)
- PGK1 (phosphoglycerate kinase 1)
- LMO7 (LIM domain 7)
- SP100 (SP100 nuclear body protein)
- SMURF2 (SMAD specific E3 ubiquitin protein ligase 2)
- SQSTM1 (sequestosome 1)
- HSPB1 (heat shock protein family B (small) member 1)
- VCL (vinculin)
- SMURF1 (SMAD specific E3 ubiquitin protein ligase 1)
- PTK2 (protein tyrosine kinase 2)
- IFITM3 (interferon induced transmembrane protein 3)
- KRT19 (keratin 19)
- SVIL (supervillin)
- FAM3C (FAM3 metabolism regulating signaling molecule C)
- CCNI (cyclin I)
- SERPINB1 (serpin family B member 1)
- RHOA (ras homolog family member A)
- IQGAP1 (IQ motif containing GTPase activating protein 1)
- SH3KBP1 (SH3 domain containing kinase binding protein 1)
- RPS15 (ribosomal protein S15)
- TPM4 (tropomyosin 4)
- UBE2H (ubiquitin conjugating enzyme E2 H)
- ARHGEF3 (Rho guanine nucleotide exchange factor 3)

Set: Diammonium Glycyrrhizinate_NCI-H2347
Diammonium Glycyrrhizinate perturbation in NCI-H2347 cell line (Tahoe Therapeutics)
